# CRCGN009_HEPG2_24H:L09

Organism: Homo sapiens
Source: Harmonizome dataset Carcinogenome Chemical Perturbation Carcinogenicity Signatures
Set type: small molecule perturbation
Association: gene-small molecule perturbation associations by differential expression of gene following small molecule perturbation
Measurement: gene expression by L1000 assay

4,4'-thiobis(6-tert-butyl-m-cresol) 10.0 um perturbation at 24 h in HEPG2 (Carcinogenome)

Increased expression (547):
LCN2, CDPF1, STX1A, TXNRD1, TRIB3, CTSL, MYC, TIMP2, FOSL1, DNAJB2, ARHGEF2, GFOD1, IGFBP3, ANO1, KIFBP, FHL2, CLPX, CYCS, INPP1, RELB, CASC3, BIRC2, TRIM13, GFPT1, MICALL1,
MTHFD2, IER3, NR1H2, CDK7, PNKP, SQSTM1, EGR1, CNPY3, ETS1, DNM1L, TNIP1, NUP58, TERF2IP, SQOR, AARS1, NOTCH1, MVP, ADO, PTPN12, TP53BP2, PRKCQ, DDIT4, RAB11FIP2, POLD4, PPARG,
IL4R, GOLT1B, NPC1, FOXJ3, TRIB1, CSNK1E, IGF2BP2, LSR, ADGRE5, CGRRF1, KLHL21, DDX10, CCNA1, JOSD1, BZW2, HLA-DMA, SARS1, LOC128125814, FCHO1, JUN, TBPL1, LPAR2, TICAM1, SMAD3, PPRC1,
LRP10, TIPARP, KDM5A, SOX4, RHOG, RRP12, IFRD1, TCFL5, PMAIP1, IKZF1, DUSP8, EIF4EBP1, RAB11FIP1, CAMTA2, ARAP2, STAT5B, PLK3, ANKRD11, TBC1D15, MAFF, PIK3CA, NCK1, SMNDC1, LARP6, BACE2,
ZFP36, GIPC1, H2BC21, PCDHB11, PRKCD, YARS1, PSMD2, ALAS1, PRAF2, GRB10, ATP6V1E1, SPSB1, CLK3, IER2, EGFR, PPP2R3C, RBM6, ATF4, CDC42EP1, CHD1, TESK1, FPGS, TAF1D, CLIP4, PHKG2,
EIF3D, TOMM34, YME1L1, DHRS7, MBNL2, SOCS2, PDZD8, CYTH2, ACOT9, RALB, ATP11B, CSGALNACT2, TRAPPC6A, VPS37C, ZNF358, ABCC5, CAB39, SERPINB2, SPAG7, P2RY10, ZFAND1, CEBPG, NFKBIB, RRS1, GADD45B,
MSRA, DFFA, PDE8A, CEP170B, SPINT1, ZBTB10, ADAP2, PPP1R13B, MEST, BYSL, KDM6B, RAI14, ZYX, BIRC3, RB1CC1, PXDC1, TNFRSF11A, SFMBT1, GARS1, WDR13, ARID4B, CORO1A, PPM1A, ADGRG1, NIBAN1,
CLIP2, CFLAR, TENT4A, MYH9, GTPBP2, MBTD1, DYNC1H1, CD55, ALDH1A3, NRBF2, GPC1, CARMIL1, VPS37B, F2RL1, RYBP, PIH1D1, MAP7, CTNNAL1, RLF, NDEL1, BTG3, GADD45A, LIN37, SLC3A2, SLC35A3,
MTFR1, MTCH1, TBP, NR1D2, ZNF410, OSGIN2, TAX1BP1, USP3, CARS1, TGFB1I1, ANKRD12, IL7R, GOLT1A, FUT1, CRISP2, GTF2E2, H2BC6, ARAP3, CDK5R1, PTX3, RALA, PPARD, KLHL24, CEBPD, ZC3H15,
ZNF26, MAPK13, ELF4, ITGA5, PTPRK, DLGAP4, UPP1, MYNN, KRT86, CSNK1G3, SH3BP5, GHITM, ABCC1, EVL, KCMF1, PPP2R5E, EZR, ODR4, MBNL1, YY1AP1, BAMBI, WDR46, ATF6, MAP1S, PTPN14,
SLC35F2, RSF1, IMP4, KITLG, RIOK3, VAT1, BAG6, SH3GLB1, GNAI1, CCNB1IP1, CLEC5A, CDC42BPB, ANGPTL2, IL18RAP, FSCN1, SMIM40, HSPA13, EIF1B, RGCC, PPP1R15A, ATF3, PWP2, REL, BCL10, STAT5A,
RFNG, FJX1, IL1B, SRPK1, ELOVL4, ABCG1, KLF7, EIF3A, AKAP12, KLF13, ABL1, RPS6KA2, ZC3H7A, PLEKHA1, PLA2G4A, BCKDHA, N4BP3, MTHFD2L, NFKB1, UVRAG, KLF6, EPPK1, ARID5B, PLPP6, PCK2,
RFC2, LOC127933115, WDR47, HSD3B2, ARFGAP3, CDK17, TRAPPC10, LORICRIN, SLC20A2, SUN2, DNMT3A, CYP20A1, CLTB, AP3M2, NOL3, EPN2, NFE2L2, SLC4A7, GSTZ1, RGS10, ELMO3, BPI, LIF, TES, STRN4,
CEACAM8, SINHCAF, CCNJ, EIF4A2, MNT, PTBP2, DLGAP3, IRF1, FNBP4, CRYZL1, SNAI2, CCDC68, PARP6, SUCO, CAMSAP2, UNC5B, SERINC1, DNAJC5, RIPK4, YJU2B, GTF3C3, PRR15L, QTMAN, KDM3A, DYNC1I2,
MTMR2, CCNL1, ZZZ3, JAG2, HGS, KLK6, KLF3, JMJD1C, GBE1, KYAT3, CD9, NR1D1, VCPKMT, DNAJB14, AGPAT4, DAPP1, TCIRG1, CMAS, PSMD7, TEAD3, MAPK12, AADAC, HLA-DRA, ZDHHC18, ELL2,
ZNF451, ZNF195, COQ10B, PPCS, NFKBIE, HIVEP2, KIF5C, UBR4, APPL2, YIPF4, KLK8, MUS81, CREB5, PTPN6, MMP1, GNL2, PPP2R2D, CREB1, VWF, CAB39L, HIVEP1, ZFPM1, CDC37L1, KCTD9, ANO10,
RNF24, NDUFAF4, LMBR1L, KAT6A, SMURF1, BRD1, ATXN7, TRIM36, KCNG1, CDKL3, CLCA4, TFDP2, UBXN7, PLA2G2F, ZNF574, GDPD5, PPP3CC, RASGRP1, ANXA11, HSPG2, KCNK5, ASNS, CSRNP2, ULK1, CHKB,
CTSD, TLK2, IL36R, LGALS9C, ZBTB35, SLC38A2, POLR1E, DYNC1LI1, B3GNT3, AVEN, HECTD3, FCMR, ZCCHC8, AIRIM, ATP8B1, ENOX1, CHN1, RAB8B, GNL3, SPSB3, MARS1, THAP1, ELOVL5, GNAI3, MBD1,
NANOS3, RHOC, VEGFA, NR3C1, DHRS9, CTTN, TP53, TCF25, KLF11, ADPRM, PCDH1, PSPC1, MARF1, NAMPT, RND3, IER5, CTNND1, RSRC2, HLA-DQB2, LAPTM5, RABGGTB, IL5, FRMD4B, BMS1, RHOF,
NT5E, ITCH, HBS1L, ZFAND5, TRIM33, PTGS1, PGLYRP1, AMPD3, FZD1, PUM3, USP15, ELOVL1, TMEM184B, CGGBP1, TNFSF14, IL18R1, PCGF1, EPN3, SEC14L1, HPSE, TSPAN15, RAB9A, ARHGAP10, PMS2, AUP1,
ZNF354A, EIF5A2, BGN, MBD5, ZBTB17, ARL4C, NOLC1, ARHGAP8, FBXO7, KLF9, MMUT, EIF2B5, ATG2B, PHKA1, SREK1IP1, ZNF536, DCUN1D2, MAP4K5, F2R, SF3B1, STAM, ZSCAN9, ZBTB43, CST7, PDCD10,
ZNF148, IL37, PCNP, WDR44, FBXO28, ZNF12, POLR3D, PHF1, H2AC25, CCNT2, RNF25, RASA2, ANGPT2, CLCF1, GNL1, IL2RA, GPKOW, POGK, MED15, TRAPPC14, TINF2, RAB21

Decreased expression (516):
BLCAP B4GAT1 CD320 PLEKHJ1 POLE2 SLC2A6 HSPB1 TCTN1 MELK PLK1 CEBPA LBR CDC20 HACD3 PGAM4 CCNA2 TWF2 STMN1 PROS1 AKR7A2 ZNF274 PARP1 AURKB IDH1 PSRC1
SUV39H1 CCNB1 INTS3 PCCB UBE2C TOP2A PRCP CDK1 THAP11 ADI1 BIRC5 NT5DC2 HMGA2 TARBP1 POLR1A PCNA CDC25B ZW10 RUVBL1 NUP85 HERPUD1 MYBL2 EPB41L2 TLR4 TMEM109
DERA ALDOC ECH1 UBE3C GNAS DECR1 HSPA1A MLEC GTF2A2 GET1 STUB1 ANKRD10 COG7 ITGAE G3BP1 TRAPPC3 ASF1B PIP4K2B PAFAH1B3 PGM1 HSD17B10 MCM10 TPM1 CBR1 PIK3R4
CHEK1 ERBB2 TFDP1 PCBD1 PSME2 KIF11 NENF CRYZ NFIL3 KIF4A YKT6 CDK4 PEG10 AURKA DDB2 TSPAN4 TRIP13 COPS7A PRPF4 SCARB1 TXLNA HMGCS1 CCNB2 COG4 SNRNP25
LRIG1 PSMG1 DAG1 SLC25A20 PTTG1 CD58 MRPL12 TMEM97 NLRP2B KDELR2 NUP62 CCND3 DEXI SACM1L GINS1 KIF14 HSD17B11 LRPAP1 POLR2L PRUNE1 BBS1 SKIC8 ASPM CDKN3 TMEM106C
TSEN2 MSH6 AMDHD2 SNF8 CHAF1A HMMR ATP6V0B TLCD3A ZMIZ1 MAGED1 FIRRM GAA YTHDF1 TK1 ABHD14A RBM14-RBM4 TRAP1 MRPL11 GEMIN6 DLGAP5 MAD2L1 LAGE3 FKBP3 ABCB6 DHFR
CETN3 PIGF FEN1 MYCBP SEPHS1 FUCA1 AGL NCAPG2 STAT1 RNASE7 LSM3 SPDL1 RPA3 HNRNPA2B1 CDCA3 LSM7 SLC25A4 TRMT5 DNAAF2 USP6NL SNRNP40 LMAN2L SOAT2 PDIA5 TACC3
MSH2 HYOU1 GALE SCCPDH GINS2 MGST2 PPY ISOC2 RXYLT1 KANSL1 DHX29 PDIA4 CENPA ALG6 SLC7A5 UQCR10 BLOC1S1 GGH TBC1D10C ATP6V0E2 LUM RFC3 HSPA14 TSEN34 PKIG
WASHC3 NELFCD ATP5IF1 QDPR DCPS WDR77 PLA2G15 KIF15 RPIA PAGR1 CDK2AP2 ELAPOR1 DSCC1 DUT NDUFA7 NDUFA3 MRPS7 MS4A6A G6PC3 NME4 UXT DNMT1 ARFIP2 RRM2 NUP210
TMX1 CSF3R MDH1 PPIC CDKN2A KIF18B NDUFB3 HMGB2 TRAPPC4 ZWINT CETN2 POLA1 ICMT PCYT2 FAH PIGN IDI1 ITGB3BP SMARCD2 HNMT MYL6B PYCR1 AKAP8 MAT2A PEBP1
GALK1 LSM4 TMPRSS6 ZNF83 RBM4B GSTM2 ZNF318 ERH BMP4 AKR7A3 CRLF1 CDCA8 EBAG9 PPP1CA ST6GALNAC2 GPD1L GTPBP3 CARHSP1 PEPD SPDEF NEK11 PGRMC1 OIP5 HADH INCENP
ETFB UBE2A MANF STIMATE HSPBP1 COMMD9 HDAC1 DTYMK KIFC1 POP5 GTF2H5 CYB5R1 GALNT2 AMT MIS18A SORL1 HEXB NUDT1 ACOX2 LGMN SCGB1D1 TM9SF3 PSME1 GAMT CHRNB1
ZSCAN5A FOXA2 RMI1 ZNF106 PSMB3 FANCI PKIA BANF1 PYGL CDC25A RPAP1 NCAPH ARHGAP1 CAPZB CDC6 ZMYM4 NUDT6 NDUFS6 HMGN2 RIDA SLC25A10 TG TPX2 CCDC86 KCNJ16
MAP4K1 NDUFS3 NAGPA LRRC61 IL6 MCM4 DNAAF11 CHST11 TCTN2 NEK2 NFS1 CTSB HMGCR ALDH9A1 SDHC C2CD5 TEDC2 PLA2G2D ACP2 GNAI2 EXOSC9 ITGB1BP1 CENPS-CORT CD70 INTS9
SORD PARN EMC9 GLT8D1 TBC1D16 CALCA ZDHHC6 ITGA7 GLRX QTRT1 THOP1 BSCL2 SLC27A5 FOXM1 ADISSP NIPSNAP1 IGSF1 SHCBP1 CALCB TATDN2 DBI SDF2L1 MTARC1 NR1H3 COA3
MRPS31 LONP2 MFSD1 MREG KRT85 CFAP69 SIRT3 OSBPL11 HMG20B CEP55 H2AX MRNIP ABI3BP TCTN3 PRPSAP1 ARID3A CBR4 ZCCHC24 SRSF1 ANP32A PXMP2 HMGN3 NDUFA1 BUB1B NASP
CDIP1 FAM174B ATP5MF SS18L2 ERLIN2 ASB9 ALDH4A1 ACAA2 AGO4 MRPL19 SHMT1 KDM1A ZNF747 ATP5PD RACGAP1 ASAH1 GSTM5 UROS TSPAN6 HTD2 CSTF3 SLC9B2 ANAPC15 PYCR3 ZNF528
TMEM14A ANGPTL8 NACC2 ASGR1 OGFOD1 LOC124907782 PRPF31 RPS27L BBOF1 IQGAP2 NISCH CADPS2 CNNM1 TTC38 RAD51C MAP2K6 SNX1 NXT2 RPL26L1 CDK5 CENPX RIBC2 ICAM3 VPS45 SMG6
MYO5C POLD1 DNAAF5 WRAP53 CENPM CSAD DTL EEA1 DYNLL1 CDK2 LOC100533997 CENPE LGR5 PPP2R3B COX16 LIPG SLC13A4 ACYP1 BRCC3 FAM111A CCDC92 CER1 SPC25 TMPO NCAPD2
ACAA1 DEPDC1 BCL7C LMNB1 IMPA2 UBE2S NNT METTL9 IFT81 SAP30 CREG1 MRPL34 TIMM8B PFKFB1 UNG TSNAXIP1 RBBP4 ITIH5 SLC37A4 LOC102724652 PLCB3 SIGLEC9 CCNO SMC1A HAUS7
CALM3 PFN1 SMCO4 SERPINA1 COX11 LMBR1 SLC2A9 CFAP20 UXS1 NAA40 ZNF835 LSM6 CHAD TFAM F7 GYG2
